IL17RC
Homo sapiens, Harmonizome dataset LINCS L1000 CMAP CRISPR Knockout Consensus Signatures

interleukin 17 receptor C. This gene encodes a single-pass type I membrane protein that shares similarity with the interleukin-17 receptor (IL-17RA). Unlike IL-17RA, which is predominantly expressed in hemopoietic cells, and binds with high affinity to only IL-17A, this protein is expressed in nonhemopoietic tissues, and binds both IL-17A and IL-17F with similar affinities. The proinflammatory cytokines, IL-17A and IL-17F, have been implicated in the progression of inflammatory and autoimmune diseases. Multiple alternatively spliced transcript variants encoding different isoforms have been detected for this gene, and it has been proposed that soluble, secreted proteins lacking transmembrane and intracellular domains may function as extracellular antagonists to cytokine signaling. [provided by RefSeq, Feb 2011] (NCBI Entrez Gene Database, 84818)

Link: https://ncbi.nlm.nih.gov/gene/84818
Set type: gene perturbation
Association: gene-gene associations by differential expression of gene A following perturbation of gene B
Measurement: gene expression by L1000 assay

Increased expression (250):
RPS4Y1, NFATC3, KDM5D, DKK1, SYNGR3, VSNL1, EIF1AY, OXA1L, GLUL, IGFBP2, CEMIP, SYT1, EXOC5, ACAT2, OLFM1, ARID4A, RNASET2, NELL2, PAK1, RGS10, SPATS2L, ANXA2, SNAP25, TGFBR2, PHLDA1,
MAP2K6, CNTN1, FGFBP1, TACSTD2, RGCC, ALCAM, SGPP1, LIMA1, SLC7A11, CRABP2, TM9SF3, MT1E, SCNN1A, FGFR3, CLNS1A, TMEM14A, HLA-DOB, ELAVL1, COG7, HAUS4, ITGAE, GASK1B, YIPF5, SCAMP1, NUDT21,
BMP4, DDX3Y, CXCL8, FKBP5, NEFM, EIF3M, DAZAP2, SIRT3, DHRS2, WFDC2, RNF167, MARCKS, F2RL1, ADH5, SLA, NR2F2, CAPRIN1, NHERF1, TMEM176A, NMU, IKZF1, ECI2, RNASE6, CFI, RRAS2,
PTPRN2, ABHD6, GNA13, CDK5R1, HNRNPA0, GNAQ, ALDH3B2, GAD1, CEP15, NREP, TCTA, TUBB2A, ATAD2, COPS7A, ADORA2B, ATP1A1, AKAP7, MCL1, IFITM1, S100A10, RCN2, YWHAH, PCSK1N, ANXA6, USP46,
SDC2, CD1B, DEFB1, CYP1A1, ABHD2, SMYD2, PLK1, BEX3, LASP1, TAF9B, STMN2, NIP7, LCP1, ANXA2P2, DNAJC10, KLF7, SPINK5, CPVL, PTPRZ1, RAB11FIP1, FABP7, BCAT1, MECOM, TMOD3, DHRS3,
ATG5, HSD11B2, ALOX5AP, GSTA4, MARCKSL1, SNX7, H2AC25, IL10RB, ADAM19, IL1R2, CETN2, NPM1, OCRL, IFI44, SLC7A6, PHB2, ACTG2, ADPRM, NUSAP1, CLEC2B, UQCRC2, P2RX5, ELL2, ANXA1, DHRS9,
NPM3, IL1B, CRK, CCK, DYNLRB1, CCNA2, ARMCX2, CDS1, DCPS, ALG8, TMT1A, IDE, TMED9, CD48, CNN2, CCR5, CSRP3, PIGP, RTP4, BPIFA1, CRYBG1, NHS, GYPC, SST, ELAVL4,
PRKAG1, PRMT1, BAX, PALLD, CDC42EP4, CYP2B6, LYZ, CCN2, RRS1, HSDL2, PBK, COMMD10, GDE1, NIPSNAP1, SNCA, S100A2, KCTD20, LCP2, TPBG, PIP5K1A, HIGD1A, AP1S1, TSPAN1, ZNF277, ITIH2,
GPR65, CALB1, DCK, CD2, KIF1B, CLCA1, DENND1C, RBM3, NUBPL, RPRD1A, EIF3F, GTPBP8, CCNB1IP1, SLC35A3, GGH, MARCHF7, IPO7, PEG3, PSMB5, MPZL2, SERPINA3, LMAN1, GOT1, FCER1A, SPC25,
ASCL1, PRIM2, ISG15, SORD, LMNB1, SMAD5, CREB3L1, TARBP1, SLC17A6, CIT, TIGAR, SUMO1, BIRC5, HOXD11, SNAPC3, CCL14, CYP4B1, PGC, CARHSP1, HSPD1, SULT1B1, PEX2, GAP43, ZNF652, KCTD12

Decreased expression (247):
DNAJA3, KRT7, SSBP2, GREM1, PLAAT3, AMIGO2, SCGB1D2, SMC1A, SCGB2A2, JCHAIN, MMP1, PMP22, GNG11, LUM, ADIRF, MAP7, LTF, LDOC1, STK26, VCAM1, DEPTOR, STXBP2, CRISP3, PROM1, CEACAM6,
ZDHHC6, CCL19, SFRP1, ASPN, PDE10A, FNDC3B, LXN, CDC20, MMP7, COCH, COMP, HGF, NNMT, DNMT3A, AHNAK2, SLCO4A1, ZNF423, PPP1R1A, MPO, COL10A1, LIMCH1, CLU, MAF, G0S2, H1-2,
CYBB, UBA1, FABP4, SMAD7, TSPAN4, DUSP5, CFB, SLC30A1, AEBP1, TPSAB1, DPP4, KRT8, DEPP1, S100P, BICC1, SCUBE2, CST6, S100A9, FKBP11, HBD, SEMA6A, CTSA, CXCL13, CTSK, FAM13A,
GPC4, GSPT2, PPL, DCLK1, CXCL5, SAMSN1, UBR4, MN1, PTP4A3, VCAN, ELF5, FBLN2, PDGFRL, ITGAV, FTH1, FIS1, NVL, ERG, MMP9, LTBP2, CD40, SSPN, ST18, SERPINB9, MLPH,
EIF2S3, WDR7, AZGP1, ADA, AKAP8, AKR1B1, ATP9A, DCN, S100A12, NID2, CSF2RB, COL15A1, JMJD6, ZNF331, SCPEP1, TGFB1I1, AQP1, PFKFB3, LY6E, KRT19, ICAM2, IPO13, KRT23, MICALL2, S100A8,
GLS, LAMB2, CTSD, TGM2, SLC20A1, MXRA5, WSB1, F5, CYP1B1, CHMP4A, RAB11FIP2, PLXND1, DDX17, MAN2C1, CRYAB, CD36, ANGPTL2, ECM2, PLAGL1, VPS13C, POU2AF1, PKD1P1, SF3B2, AKAP9, EVC,
EIF5A, MGRN1, COL6A2, DCT, AGAP1, GSDME, MLLT3, PDZRN3, WTAP, IFI6, OLFM4, TXLNA, LOXL1, MS4A3, REXO2, TRAF5, TNS3, SFRP4, MAST4, PLCB4, ABCA8, SRC, STK32B, EPS15, MCUB,
NPIPA1, ORC1, GUCY1A1, PTP4A2, TBL3, ALOX5, SOX9, TPP2, AGR2, GNAS, CYFIP2, SKIC2, CD52, TSPAN15, CRTAC1, CCL8, SLTM, CROCCP2, DYNLL1, PPP1R3C, NEAT1, ACADVL, CHD4, NDUFV1, HMGN3,
HMGN5, GNA11, ATP2A3, RRAGD, IRS2, GUSB, ADAMTS1, SLC7A7, GALNT14, BBX, ANXA4, EGR1, DEGS1, ADIPOQ, SLC29A1, ELANE, VAMP1, CYTH1, TULP4, MYB, ANP32E, QKI, MOK, TM4SF4, TNFAIP6,
RBPMS, CDKN2C, BAG6, NANOG, DDX3X, GGT1, RAPSN, MINK1, H1-4, PDLIM5, DDX42, MT1M, HNRNPL, MIS18BP1, CD200, BAZ2B, MYO6, PLA1A, KIAA0930, MFAP5, TCIM, TFPI
